Organism: Homo sapiens
Source: Enrichr library LINCS L1000 Chem Pert
Set type: genes differentially expressed after treatment with a drug or compound
Resource: https://clue.io/

Up-regulated or higher (99):
DLEC1, TAF1A, P2RY14, TMEM106C, IER3, DLGAP4, KCNH6, CCND2, SYK, PNP, NPRL2, SFRP1, ETV2, CDH3, CHRDL1, MTMR7, CAP1, RAD50, XPNPEP1, RTN3, CCL18, DHRS3, WFDC8, ODAD2, GNB5,
CERS4, MEAK7, ARHGAP28, DSG2, ART1, EIF1AX, HS2ST1, DTL, TCF3, ASRGL1, BCKDK, P2RY2, BATF, XK, EXOSC4, NRP2, IL13RA1, ALDH18A1, NOX1, CDK13, CLPX, ATP2B1, CACYBP, EPHX2, COPS8,
ARID5B, ATP6V0E2, HTR5A, IFNGR1, LAP3, LOXL2, ODR4, CA12, ACAA2, DTNA, ALOX5AP, CDC20, TBC1D1, NAXD, HIGD1B, KCNJ5, TRIM13, NOTCH1, PPFIBP1, CAST, NPAS1, NUDT9, GCLC, HAVCR1, DCAF11,
KCND3, EP400, SLC30A3, SGF29, GTF2H2B, BCL10, ADAM17, CALM3, DUSP22, AAGAB, IPO9, EI24, NRXN2, AASS, ADH5, HUS1, RASL12, CAPN10, ACSL5, HUNK, DNMT1, JPT2, SMC1A, BCL7C

Down-regulated or lower (51):
- DNAJC4 (DnaJ heat shock protein family (Hsp40) member C4)
- BLMH (bleomycin hydrolase)
- GAR1 (GAR1 ribonucleoprotein)
- ZNF862 (zinc finger protein 862)
- ZNF821 (zinc finger protein 821)
- GNRHR (gonadotropin releasing hormone receptor)
- SMNDC1 (survival motor neuron domain containing 1)
- ICAM3 (intercellular adhesion molecule 3)
- GABRR2 (gamma-aminobutyric acid type A receptor subunit rho2)
- CHMP6 (charged multivesicular body protein 6)
- CAPRIN2 (caprin family member 2)
- ATP6V0C (ATPase H+ transporting V0 subunit c)
- HSPH1 (heat shock protein family H (Hsp110) member 1)
- CDSN (corneodesmosin)
- CEP135 (centrosomal protein 135)
- CLEC2B (C-type lectin domain family 2 member B)
- ATXN7L1 (ataxin 7 like 1)
- SCAND1 (SCAN domain containing 1)
- BCL7A (BAF chromatin remodeling complex subunit BCL7A)
- ASIC2 (acid sensing ion channel subunit 2)
- BNIP3 (BCL2 interacting protein 3)
- ELAVL1 (ELAV like RNA binding protein 1)
- ALDH9A1 (aldehyde dehydrogenase 9 family member A1)
- CTNNA1 (catenin alpha 1)
- SLC25A16 (solute carrier family 25 member 16)
- BPESC1 (blepharophimosis, epicanthus inversus and ptosis candidate 1)
- MELK (maternal embryonic leucine zipper kinase)
- RAB11FIP2 (RAB11 family interacting protein 2)
- LHX1 (LIM homeobox 1)
- CELA2B (chymotrypsin like elastase 2B)
- BEX4 (brain expressed X-linked 4)
- APOBEC3F (apolipoprotein B mRNA editing enzyme catalytic subunit 3F)
- BCLAF1 (BCL2 associated transcription factor 1)
- EGFR (epidermal growth factor receptor)
- HNRNPH2 (heterogeneous nuclear ribonucleoprotein H2)
- ZNF83 (zinc finger protein 83)
- ALDOA (aldolase, fructose-bisphosphate A)
- IGHM (immunoglobulin heavy constant mu)
- DRAM1 (DNA damage regulated autophagy modulator 1)
- TMEM109 (transmembrane protein 109)
- ABCG1 (ATP binding cassette subfamily G member 1)
- COG7 (component of oligomeric golgi complex 7)
- RAB27A (RAB27A, member RAS oncogene family)
- QTGAL (queuosine-tRNA galactosyltransferase)
- TCP1 (t-complex 1)
- TOR1A (torsin family 1 member A)
- FLAD1 (flavin adenine dinucleotide synthetase 1)
- RAI14 (retinoic acid induced 14)
- TJP1 (tight junction protein 1)
- LPGAT1 (lysophosphatidylglycerol acyltransferase 1)
- CLEC1B (C-type lectin domain family 1 member B)

Gene list: CPC006 SKM1 6H-niclosamide-10.0
